Organism: Homo sapiens
Source: Harmonizome dataset Carcinogenome Chemical Perturbation Carcinogenicity Signatures
Set type: small molecule perturbation
Association: gene-small molecule perturbation associations by differential expression of gene following small molecule perturbation
Measurement: gene expression by L1000 assay

Increased expression (16):
AXIN1, ABHD6, CARMIL1, ADO, CCL2, LYN, HBA1, GNA15, TBPL1, NRBF2, NEUROD6, ACAA1, GTF2E1, STAB2, CCNE2, PAX6

Decreased expression (10):
PSMB8, DHRS7, UBE3C, KDM3A, TOR1A, HLA-F, BASP1, ST6GALNAC2, HLA-G, PSMB9

Set: CRCGN016_MCF10A.TP53.M_24H:O06
UnTrt perturbation at 24 h in MCF10A.TP53.M (Carcinogenome)
